Organism: Homo sapiens
Source: Enrichr library LINCS L1000 Chem Pert Consensus Sigs
Set type: genes differentially expressed after treatment with a drug or compound
Resource: https://maayanlab.cloud/sigcom-lincs/#/Download

Up-regulated or higher (239):
ACSL5, ADAM28, ADAMTS5, ADH5, AGTR1, AHNAK, AK2, AKT3, ALDH5A1, ALDH6A1, ALDOB, ALX1, AMDHD2, ANK3, APOA1, APOB, APOD, AREG, ARHGEF2, ASNS, ASPA, ASS1, ATF4, ATP10A, ATP5MC2,
BBOF1, BEX1, BTG3, CA12, CAST, CBS, CBX5, CCNB1IP1, CD200, CDC42EP3, CEBPG, CFAP298, CHAC1, CHPT1, CIRBP, CLEC11A, CLIC4, CNN1, COL1A2, COL6A3, CPS1, CREB3L2, CRIP1, CST1, CX3CL1,
CXADR, CXCL12, CXCL2, CXCL3, DAXX, DCT, DDIT4, DDX10, DDX21, DEFB1, DEPTOR, DET1, DHTKD1, DIAPH2, DMAC2L, DOCK10, DOK5, E2F2, ECI2, EEF1D, EFCAB11, EFHD1, EIF2S2, EIF2S3, EIF4B,
EIF4EBP1, ENPEP, ENPP2, ERBB2, EXOSC8, F8, FBXL12, FGA, FGF13, FKBP11, FLT3, GABRP, GALC, GATM, GNAS, GNLY, GPM6A, GPM6B, GPX7, GREB1, GSTM3, HAS2, HAUS4, HEATR1, HEPH,
HLTF, HMGB2, HNMT, HOXC6, HSD11B2, HSPA13, IFI44L, IFT88, IGFBP5, IMPDH2, KLF4, KLF6, KLF9, KLRK1, KRAS, KYNU, LANCL1, LETMD1, LMNB1, LMO4, MAGEA3, MAGED2, MAP2K6, MDFIC, MEIS1,
MSLN, MTHFD2, MXI1, MYBL1, NDN, NEK3, NFKB1, NID2, NOP53, NPR3, NPY1R, NR3C1, NREP, NTS, NUPR1, OAS2, OGT, OLFML2A, OLFML3, OXA1L, PAK1, PAPSS1, PBLD, PBX1, PCK1,
PCK2, PCM1, PER2, PGAP3, PHGDH, PLAT, POSTN, PPA2, PPIP5K2, PPP3CA, PRSS21, PSAT1, PSMB10, PTGER2, PTX3, PYCR1, RAI14, RBBP4, RBKS, REG3A, RELB, RNH1, ROR1, RPS4Y1, RRS1,
SCD5, SELENBP1, SEPHS1, SH3BP4, SHMT2, SLC16A4, SLC16A6, SLC17A4, SLC1A4, SLC1A5, SLC25A15, SLC25A37, SLC2A3, SLC38A1, SLC39A4, SLC3A2, SLC7A1, SLC7A11, SMAD3, SOX11, SPATS2L, SPG11, SRC, SSX2IP, STC1,
STC2, STEAP1, SULF1, SYCP2, TAF1D, TBC1D1, TBC1D31, TBL1X, TCEA1, TCTA, TDP1, TFF1, TGFBR3, TGIF1, TIMM9, TMEM47, TP53I3, TPBG, TPM2, TYRP1, UCK2, UGDH, UGT2B15, UGT2B28, UTP14A,
VEGFA, VLDLR, VPS28, VWA8, WT1, XPOT, XYLT1, YBX2, YWHAZ, ZBTB35, ZEB2, ZNF395, ZNF532, ZNF652

Down-regulated or lower (250):
CEACAM7, CLIP2, PAPSS2, TUBB2B, PERP, DCHS1, CDH3, POMZP3, IL32, SOD2, GABARAPL1, HLA-C, FADS2, PLA2G2A, VAMP8, WFDC2, TGFB1, CHI3L2, INSIG1, PPM1D, PSMD2, SLIT2, PCNA, PSMD5, TTC39A,
GPRC5A, CKS2, ALDH1A3, HSPA8, TBC1D9, GPX3, SLC31A2, HOPX, TGFA, DNAJB6, DLD, ARHGDIB, MANSC1, THBS4, MOXD1, CILP, TIMP1, STAB1, MTUS1, UXS1, IGF2BP3, MARCO, HTRA1, TNFSF10, GAPDH,
CEACAM6, PPM1B, BAG3, LTF, CDKN1A, CD164, STIP1, FBN2, TSPAN13, HBB, C1R, CCNB1, GNA15, TJP2, HCLS1, TXNDC9, DNAJB4, CYP1B1, NPC1, PPL, FGFR3, MAFB, CLU, GALNT6, PHTF2,
CYB5A, NFATC3, AMPD3, TMEM176A, MTCL1, C1QA, TM7SF2, S100A8, QSOX1, PRKAR2B, IL7R, HSPA4L, SPAG1, MT3, HSPA6, FGFBP1, PLA2G4C, HSPB8, LCN2, ABAT, C7, ADAM9, GOLM1, PHACTR2, TXNIP,
PIK3CD, MMP15, S100A12, APMAP, HSPA1A, ME1, CHI3L1, CDIPT, COQ8A, CD46, NMB, VWF, LYZ, STX3, NSDHL, TAX1BP3, DNAJA1, HSPH1, STK38, MYBL2, CHST12, TIGAR, GLRX, PHLDA3, PRDX2,
TMBIM1, STK17A, CTSH, BTG2, NDRG1, PDPN, PBXIP1, ITGB2, COMP, PLEKHM1, TIMM22, BGN, ZNF468, ALOX15B, ABHD3, HMGCS1, ABCC10, NEU1, CSF2RB, BEX3, LGMN, STK39, CD55, CALCA, MAP3K7CL,
ACSL1, MEOX2, MSRB1, PLOD2, CTSA, ANKRD10, DNAJA3, CHORDC1, ASCL1, TMEM255A, CD14, CASP3, MMP2, SLC35D1, NDFIP1, SFRP4, MYO6, PLOD1, CTSD, GLA, TBC1D4, CXCL13, MLLT11, DNAJB1, PSMC2,
ACAA1, ID2, RETREG1, PLTP, DSE, TMEM176B, MMP9, SSBP2, CAV2, S100A9, NANS, CCL19, GCH1, LRPAP1, TSPAN12, ARNT2, PTPRE, RIT1, ATP6V0E1, IDI1, POP7, BPIFA1, MINK1, SC5D, ATP6V1D,
FNBP1, TEX10, ALDH4A1, RPS6KA1, CYB5R1, SOAT1, MERTK, SORL1, JAG2, CLEC2B, S100A2, LST1, CAPZA2, POLR2L, NXN, PDGFRL, GRN, ABLIM1, LPCAT1, RXRA, DHCR24, FUCA1, CALR, RARRES2, CD320,
GPNMB, DEPP1, CD163, LAPTM5, BMP4, ATP5MF, C3, RFTN1, TNFRSF25, DGKA, GLS, HYOU1, GNG10, GTPBP8, ACSL3, AOX1, CD9, KCTD12, CCND3, GIPC1, CXCL14, SOCS1, PCSK1N, PLEKHB2, FILIP1L

Gene set: Doxycycline
